Organism: Homo sapiens
Source: Enrichr library LINCS L1000 Chem Pert
Set type: genes differentially expressed after treatment with a drug or compound
Resource: https://clue.io/

Up-regulated or higher (50):
SMC1A, BCR, HNRNPH2, RBM15B, ADAMTS8, CDHR1, DYNC1LI2, ECEL1, ERLIN1, ATG9A, ADH5, CREB3L1, GDI2, AP1M2, DMWD, MAIP1, AURKA, SLC11A2, MBNL1, TGFB3, GRID2, CCL5, CROCC, VIPAS39, SLC14A2,
TLE6, DKK3, CDK10, ADCY2, CLDN15, SNCA, ASRGL1, ATP8B2, OR10J1, HLTF, SMNDC1, BCKDK, CLDN7, PMAIP1, CCHCR1, URI1, ERG, GLI2, BMP10, CORO1A, KHDC4, RRP8, HUS1, EPOR, ASPN

Down-regulated or lower (40):
- AAK1 (AP2 associated kinase 1)
- ABI2 (abl interactor 2)
- ACOX1 (acyl-CoA oxidase 1)
- AICDA (activation induced cytidine deaminase)
- ALDH9A1 (aldehyde dehydrogenase 9 family member A1)
- ALDOA (aldolase, fructose-bisphosphate A)
- ANK1 (ankyrin 1)
- APOE (apolipoprotein E)
- ARHGAP12 (Rho GTPase activating protein 12)
- CAPG (capping actin protein, gelsolin like)
- CASP6 (caspase 6)
- CD7 (CD7 molecule)
- CHCHD7 (coiled-coil-helix-coiled-coil-helix domain containing 7)
- CLEC1B (C-type lectin domain family 1 member B)
- DBH (dopamine beta-hydroxylase)
- DMPK (DM1 protein kinase)
- ELAVL1 (ELAV like RNA binding protein 1)
- ENDOU (endonuclease, poly(U) specific)
- EPHX2 (epoxide hydrolase 2)
- EYA2 (EYA transcriptional coactivator and phosphatase 2)
- FEZ2 (fasciculation and elongation protein zeta 2)
- FUBP1 (far upstream element binding protein 1)
- GGA2 (golgi associated, gamma adaptin ear containing, ARF binding protein 2)
- GYG2 (glycogenin 2)
- HOXB8 (homeobox B8)
- INVS (inversin)
- KCNMA1 (potassium calcium-activated channel subfamily M alpha 1)
- KRT8P12 (keratin 8 pseudogene 12)
- LHCGR (luteinizing hormone/choriogonadotropin receptor)
- MFNG (MFNG O-fucosylpeptide 3-beta-N-acetylglucosaminyltransferase)
- NUCB1 (nucleobindin 1)
- NUP62 (nucleoporin 62)
- PRAMEF11 (PRAME family member 11)
- RNF34 (ring finger protein 34)
- S100A13 (S100 calcium binding protein A13)
- SKIC2 (SKI2 subunit of superkiller complex)
- STAMBP (STAM binding protein)
- TWF2 (twinfilin actin binding protein 2)
- ZNF329 (zinc finger protein 329)
- ZNF821 (zinc finger protein 821)

Gene set: CPC016 NEU 24H-vinblastine sulfate-10.0
